Gene list: ALX-5407
Species: Homo sapiens
Database: Enrichr library LINCS L1000 Chem Pert Consensus Sigs
Set type: genes differentially expressed after treatment with a drug or compound
Resource: https://maayanlab.cloud/sigcom-lincs/#/Download

Up-regulated or higher (246):
ABHD5, ACTN1, AK4, AKT3, ALDH1A2, ALX1, AMACR, ANO10, AP1S1, APOC2, AQP3, ARHGEF3, ARPC5, ASAP2, ASCL1, ASRGL1, ATP10B, ATP6V0E2, AZIN1, BAMBI, BAZ1A, BAZ2B, BBOX1, BHLHE41, BIK,
BPHL, BPI, BST1, CALB1, CAMK2N1, CAND1, CAP1, CAPG, CAPN3, CAPZB, CARMIL1, CASP10, CAST, CCK, CCL20, CCNA2, CCNG1, CCR2, CD200, CDC42, CDH1, CDH2, CDH3, CDK14, CELSR2,
CHD7, CHL1, CKS2, CLCN3, CLDN4, CLDN8, CLEC11A, COBL, COCH, COL18A1, COTL1, CRIP2, CRIPT, CRISP3, CSGALNACT1, CSPG5, CTSB, CXADR, CXCL8, CYBA, CYP51A1, DACH1, DAXX, DEFB1, DEPDC1,
DHTKD1, DIRAS3, DNAJC6, DPEP1, EAPP, EHF, EIF5, ELF3, ELF5, ENC1, ENO2, ERBB3, ERGIC2, ERO1A, EVI2A, EYA2, F2R, F5, FABP7, FCGR2A, FZD3, GALNT12, GALNT3, GATM, GGH,
GNAS, GOLT1B, GPM6A, GPRC5B, GRB7, HACD1, HMGA1, ID4, IDH2, IKBKE, IL1RN, IL6ST, IPCEF1, ITFG1, ITGA6, ITGB3, KDM3A, KIF14, KIF5C, KLK10, KLK11, KLK6, KPNA4, KRT18, LAPTM4B,
LCN2, LMNB1, LMO4, LRIF1, LST1, LTF, LYN, LYPD1, LZTS3, MAFB, MAL, MAMLD1, MARCKS, MARCKSL1, MGAM, MMD, MMP12, MMP8, MMP9, MRPL33, MS4A3, MSMO1, MSRA, MUC16, MYCL,
NDRG2, NEK2, NEK4, NELL2, NFIB, NKX2-2, NMB, NMI, NPTX1, NSG1, NUDT4, OLFM4, PADI2, PAK1, PCNA, PDE8B, PDZK1IP1, PEA15, PGAM1, PHACTR1, PHACTR4, PHLDA2, PI3, PITX1, PKM,
PLAT, PLBD1, PLEKHB1, PLK1, PLOD2, PLP1, PLPPR1, PRKAR2B, PRR7, PTGES, PTPRO, PTTG1, QPCT, RAB5A, RARRES1, RDH11, RDX, RHCG, RIPK2, RNF144A, RNF167, RRS1, S100A10, S100A12, S100A7,
S100A9, S100B, S100P, SATB2, SCAMP1, SCD, SCYL2, SERPINA3, SERPINF1, SINHCAF, SLC12A1, SLC19A1, SLC5A6, SMC1A, SORT1, SOX10, SPARC, SPATS2L, SRC, SSX2IP, ST14, ST6GAL1, STEAP1, SVIL, TACSTD2,
TARBP1, TCN1, TF, TFPI, TGFA, TGM2, TKTL1, TNFSF10, TOX3, TPM4, TPX2, TREM1, TRIB2, TRIM16, TRMT13, TSPAN31, TUBB2A, TYRO3, VAMP8, WASHC4, YWHAZ

Down-regulated or lower (241):
ABCC5, ABCG1, ACSL5, ADGRF5, ADH5, ADIRF, AKR1C1, AKR1C2, AKR1C3, ALOX15B, AMIGO2, ANKRD27, ANOS1, AOPEP, APBB2, AREG, ARNT2, ASNS, ASPN, ASS1, ATP10D, ATP8B1, AXL, BCAR3, BCAT2,
BICC1, BTBD3, C1QA, C1QB, C4BPA, CA12, CACNA2D2, CADM1, CALML3, CASP3, CCZ1B, CD163, CD36, CD40, CD44, CD55, CDH11, CFD, CFH, CHAC1, CHST2, CLEC3B, CLU, COL16A1, COL3A1,
COL4A3, CP, CPT1A, CTNND1, CXCL14, CXCL2, CYP4B1, DAAM2, DDR2, DDX3X, DHDDS, DLC1, DLD, DOCK9, DSE, DUSP1, EDNRA, EHD2, EIF1AY, EIF3B, ELN, ENPP1, EXOC3, EXT1, FABP4,
FAM53B, FBLN2, FBLN5, FBN2, FBXL12, FBXO2, FCN3, FGFR1, FGG, FMOD, FNBP1, FST, FUT1, FZD2, GAREM1, GCH1, GJA1, GLUL, GNA15, GRK5, GSTA4, GSTM3, HBB, HMOX1, HPGD,
HSD17B2, HSPA9, ID1, IFI27, IFI44, IFI44L, IFI6, IGFBP6, IGLL1, IKZF1, IL11RA, IL13RA2, IMPA2, IRS1, KCNE4, KDM5D, KLHL41, LAMB1, LAMB3, LGALS3BP, LPAR1, LPCAT1, LY6E, MAGED1, MAP1A,
MAP7, MB, MEST, MET, MFAP2, MFAP4, MFAP5, MGLL, MMP19, MMP2, MN1, MRPS30, MTCL1, MTRR, MTUS1, MX1, MYBPC1, MYLK, MYOF, NBPF10, NFASC, NFATC3, NID2, NIT1, NNMT,
NOTCH2NLA, NPIPB3, NTRK2, NXN, OGT, OLFML1, ORC1, OSR2, OXA1L, P3H2, PAFAH1B1, PAPSS2, PCDH17, PCOLCE, PDCD6, PDGFD, PDGFRA, PDGFRL, PEG10, PER1, PFKM, PIAS3, PKD1, PLEKHM1, PLS3,
PMM2, PON3, PPIB, PPP1R13B, PROCR, PTGER4, PTGIS, PTPN13, RAB8A, RCAN2, REEP1, RET, RGS2, RIN2, RNF115, RTN2, RUNX1, SCG5, SCGB2A1, SCUBE2, SDC1, SDHA, SFTPD, SGCE, SIK1,
SLC16A6, SLC20A1, SLC26A2, SLC2A6, SLC38A1, SLIT2, SNAI2, SNX7, SPRY1, SRD5A1, SRPX, STAB1, STC2, SULT1C2, SUPV3L1, SWAP70, TACC2, TBC1D2B, TCF4, TCF7L1, TENT4A, TENT5A, TLR2, TLR4, TNFRSF10B,
TNNC1, TNNI2, TNNT1, TPBG, TPM2, TRIB3, TRIO, TTC39A, TTN, TWIST1, UGDH, VPS72, VSIG4, WASHC5, ZBTB20, ZSCAN18
